Organism: Homo sapiens
Source: Enrichr library LINCS L1000 Chem Pert
Set type: genes differentially expressed after treatment with a drug or compound
Resource: https://clue.io/

Up-regulated or higher (90):
AAGAB, ABI2, AHR, ALDH3A2, ANKMY1, AOC3, AP1S1, APBA1, APOBEC3A, ARSD, ASCL1, ASMTL, ASRGL1, ATF2, ATP2B1, ATP6V0A1, ATRAID, BAIAP3, BCL7B, BTF3P11, C2CD5, C2orf72, C6orf47, CACYBP, CAPG,
CAPRIN1, CASKIN2, CBLL1, CCL25, CDC20, CDC40, CDH3, CEP68, CEP72, CEP76, CHCHD7, CHRDL1, CLCA2, CLU, CNPPD1, COPS8, CORT, CYP1A2, CYP2E1, DSG2, EDA, EMG1, ENDOU, ENSA, EPN2,
ERAP1, ESYT1, ETAA1, GALR2, GATA1, GNB5, GNG5, GPC4, GYPA, H2BC21, HECW1, HK2, HNRNPDL, HRH3, IFT122, IGSF3, IKZF1, INF2, ING1, ITGA4, KCNN4, LRPAP1, MEST, MIA2, MSH6,
NAXD, NEU2, NFKBIA, NPC1, NR3C1, PIP4K2A, PKP3, PTK2B, PTPRO, RPAP1, SPACA9, STK10, TATDN2, TRIM13, ZC3H7B

Down-regulated or lower (71):
- ADCY1 (adenylate cyclase 1)
- ADGRE3 (adhesion G protein-coupled receptor E3)
- AHSA1 (activator of HSP90 ATPase activity 1)
- ALX3 (ALX homeobox 3)
- ANKRD36BP2 (ankyrin repeat domain 36B pseudogene 2)
- ANO2 (anoctamin 2)
- ANXA2 (annexin A2)
- ANXA5 (annexin A5)
- APRT (adenine phosphoribosyltransferase)
- ASGR1 (asialoglycoprotein receptor 1)
- ATP2A3 (ATPase sarcoplasmic/endoplasmic reticulum Ca2+ transporting 3)
- ATP2B2 (ATPase plasma membrane Ca2+ transporting 2)
- BGN (biglycan)
- BSPRY (B-box and SPRY domain containing)
- BTC (betacellulin)
- C6orf62 (chromosome 6 open reading frame 62)
- CASP1 (caspase 1)
- CCDC81 (coiled-coil domain containing 81)
- CD59 (CD59 molecule (CD59 blood group))
- CD86 (CD86 molecule)
- CDC45 (cell division cycle 45)
- CFLAR (CASP8 and FADD like apoptosis regulator)
- CHRNA4 (cholinergic receptor nicotinic alpha 4 subunit)
- CNN3 (calponin 3)
- COA1 (cytochrome c oxidase assembly factor 1)
- COL6A1 (collagen type VI alpha 1 chain)
- CORO1A (coronin 1A)
- CPEB3 (cytoplasmic polyadenylation element binding protein 3)
- CPM (carboxypeptidase M)
- CPS1 (carbamoyl-phosphate synthase 1)
- CPS1-IT1 (CPS1 intronic transcript 1)
- DAXX (death domain associated protein)
- DEGS1 (delta 4-desaturase, sphingolipid 1)
- DHRS2 (dehydrogenase/reductase 2)
- DPF2 (double PHD fingers 2)
- DPM3 (dolichyl-phosphate mannosyltransferase subunit 3, regulatory)
- DUSP3 (dual specificity phosphatase 3)
- EED (embryonic ectoderm development)
- EGFR (epidermal growth factor receptor)
- ESS2 (ess-2 spliceosome associated protein)
- FGFR2 (fibroblast growth factor receptor 2)
- FMO2 (flavin containing dimethylaniline monoxygenase 2)
- GAS2 (growth arrest specific 2)
- GFI1B (growth factor independent 1B transcriptional repressor)
- HCG4 (HLA complex group 4)
- HMGCR (3-hydroxy-3-methylglutaryl-CoA reductase)
- HROB (homologous recombination factor with OB-fold)
- IL1B (interleukin 1 beta)
- INHBA (inhibin subunit beta A)
- INPP1 (inositol polyphosphate-1-phosphatase)
- JMJD6 (jumonji domain containing 6, arginine demethylase and lysine hydroxylase)
- LSR (lipolysis stimulated lipoprotein receptor)
- MAP3K4 (mitogen-activated protein kinase kinase kinase 4)
- NREP (neuronal regeneration related protein)
- OR7C1 (olfactory receptor family 7 subfamily C member 1)
- OXCT1 (3-oxoacid CoA-transferase 1)
- PLEKHH3 (pleckstrin homology, MyTH4 and FERM domain containing H3)
- PPIB (peptidylprolyl isomerase B)
- PPID (peptidylprolyl isomerase D)
- PPP1R17 (protein phosphatase 1 regulatory subunit 17)
- PSME2 (proteasome activator subunit 2)
- RAB31 (RAB31, member RAS oncogene family)
- RNMT (RNA guanine-7 methyltransferase)
- RPN1 (ribophorin I)
- SMC4 (structural maintenance of chromosomes 4)
- STAT5B (signal transducer and activator of transcription 5B)
- TMCO1 (transmembrane and coiled-coil domains 1)
- TP53BP1 (tumor protein p53 binding protein 1)
- TUBB6 (tubulin beta 6 class V)
- XYLB (xylulokinase)
- ZNF586 (zinc finger protein 586)

Set: CPC019 A549 24H-BRD-K49010888-10.0
